# CPC006 SW620 6H-losartan potassium-160.0

Organism: Homo sapiens
Source: Enrichr library LINCS L1000 Chem Pert
Set type: genes differentially expressed after treatment with a drug or compound
Resource: https://clue.io/

Up-regulated or higher (59):
ACTG1, ADH5, AGAP2, AK2, AP1M2, APEH, APMAP, ARPC2, ASB4, ASRGL1, ASS1, ATG9A, ATP2B1, ATP6V0E1, BBS4, C1QB, CASP5, CBX7, CCDC106, CCHCR1, CDH3, CEP76, COL1A1, CPD, CTF1,
DICER1, DLEC1, DNAI2, DSG2, EDA, EHD1, EPOR, ESR1, FRMPD1, GAR1, GOLGA2, GPC1, GRID2, GYS1, GZMA, H2BC8, HEBP1, HSD17B11, LDOC1, MAIP1, NAXD, NOP16, NOTCH1, PIN1, PLCE1,
PPP2R5D, RAI14, SH3BP5, SLC27A3, SMC1A, STX1A, TBC1D13, TCERG1, TICAM1

Down-regulated or lower (36):
AKIRIN2-AS1, AKR1A1, ANKRD12, APOOL, ARHGAP25, ATRX, BIRC3, CASKIN2, CD40, CD81, CEP170, CLN3, CRB1, DCT, DEFB1, DNAJB1, EFHD1, EHD2, EP300, ETV5, FKBP4, FUT9, GABBR1, GLB1L, GPD2,
GRM1, IFT81, KCNN2, MAPK13, PPWD1, SLC22A5, SPAG7, SPICE1, SRGN, TEX41, ZNF10
